Gene set: CPC014 HEPG2 6H-a3145-10.0
Species: Homo sapiens
Database: Enrichr library LINCS L1000 Chem Pert
Set type: genes differentially expressed after treatment with a drug or compound
Resource: https://clue.io/

Up-regulated or higher (8):
CST6, BNIP3L, NR0B2, DDB2, CCNH, CMAS, AMPH, KCNK5

Down-regulated or lower (24):
ABCC6, ABCC8, ADGRB1, ADK, AGK, ARHGEF3, ATP2A3, BABAM2, BAHD1, BECN1, C2CD2, CDK10, CDK5R1, COPS8, CPNE6, CTTN, DR1, HSPH1, MBOAT7, MELK, MYDGF, PPP1R14B, PTPRF, SOX11
